# CPC006 THP1 6H-menadione-10.0

Organism: Homo sapiens
Source: Enrichr library LINCS L1000 Chem Pert
Set type: genes differentially expressed after treatment with a drug or compound
Resource: https://clue.io/

Up-regulated or higher (74):
- ACAN (aggrecan)
- ADCY2 (adenylate cyclase 2)
- ADH5 (alcohol dehydrogenase 5 (class III), chi polypeptide)
- ADSL (adenylosuccinate lyase)
- AKAP9 (A-kinase anchoring protein 9)
- ALDH18A1 (aldehyde dehydrogenase 18 family member A1)
- ALOX5AP (arachidonate 5-lipoxygenase activating protein)
- AMDHD2 (amidohydrolase domain containing 2)
- APOC1 (apolipoprotein C1)
- ATP6V0A1 (ATPase H+ transporting V0 subunit a1)
- C11ORF48
- CAPRIN1 (cell cycle associated protein 1)
- CD36 (CD36 molecule (CD36 blood group))
- CDHR1 (cadherin related family member 1)
- CHRNG (cholinergic receptor nicotinic gamma subunit)
- CIZ1 (CDKN1A interacting zinc finger protein 1)
- CLEC11A (C-type lectin domain containing 11A)
- CLEC16A (C-type lectin domain containing 16A)
- CMAS (cytidine monophosphate N-acetylneuraminic acid synthetase)
- CRBN (cereblon)
- DCAF11 (DDB1 and CUL4 associated factor 11)
- DHRS12 (dehydrogenase/reductase 12)
- DHRS7 (dehydrogenase/reductase 7)
- DKFZP434A062 (uncharacterized LOC26102)
- DLEC1 (DLEC1 cilia and flagella associated protein)
- DPT (dermatopontin)
- DTL (denticleless E3 ubiquitin protein ligase adapter)
- DTX2 (deltex E3 ubiquitin ligase 2)
- EGFR (epidermal growth factor receptor)
- EPS8 (EGFR pathway substrate 8, signaling adaptor)
- ERG (ETS transcription factor ERG)
- ERLIN1 (ER lipid raft associated 1)
- FAM149B1 (family with sequence similarity 149 member B1)
- FZD9 (frizzled class receptor 9)
- GJD2 (gap junction protein delta 2)
- GNAI3 (G protein subunit alpha i3)
- GOLGA2 (golgin A2)
- GYS1 (glycogen synthase 1)
- HEG1 (heart development protein with EGF like domains 1)
- HSPH1 (heat shock protein family H (Hsp110) member 1)
- HTR5A (5-hydroxytryptamine receptor 5A)
- IFNGR1 (interferon gamma receptor 1)
- IGFBP1 (insulin like growth factor binding protein 1)
- IGHM (immunoglobulin heavy constant mu)
- ITGB3 (integrin subunit beta 3)
- ITM2B (integral membrane protein 2B)
- KDM4A (lysine demethylase 4A)
- KLHL26 (kelch like family member 26)
- LRP3 (LDL receptor related protein 3)
- MELK (maternal embryonic leucine zipper kinase)
- MISP (mitotic spindle positioning)
- NOSIP (nitric oxide synthase interacting protein)
- NPAS2 (neuronal PAS domain protein 2)
- NPBWR2 (neuropeptides B and W receptor 2)
- NR0B1 (nuclear receptor subfamily 0 group B member 1)
- NR0B2 (nuclear receptor subfamily 0 group B member 2)
- NR2F6 (nuclear receptor subfamily 2 group F member 6)
- NR3C1 (nuclear receptor subfamily 3 group C member 1)
- NR4A3 (nuclear receptor subfamily 4 group A member 3)
- PMP22 (peripheral myelin protein 22)
- PMPCA (peptidase, mitochondrial processing subunit alpha)
- PNLIPRP2 (pancreatic lipase related protein 2 (gene/pseudogene))
- PTK2B (protein tyrosine kinase 2 beta)
- RARB (retinoic acid receptor beta)
- RFC5 (replication factor C subunit 5)
- SLC35A1 (solute carrier family 35 member A1)
- ST3GAL6 (ST3 beta-galactoside alpha-2,3-sialyltransferase 6)
- TATDN2 (TatD DNase domain containing 2)
- TBC1D1 (TBC1 domain family member 1)
- TFAM (transcription factor A, mitochondrial)
- TMED10 (transmembrane p24 trafficking protein 10)
- ULK2 (unc-51 like autophagy activating kinase 2)
- ZCCHC24 (zinc finger CCHC-type containing 24)
- ZNF451 (zinc finger protein 451)

Down-regulated or lower (37):
- ARFRP1 (ARF related protein 1)
- SMARCC1 (SWI/SNF related BAF chromatin remodeling complex subunit C1)
- CAPNS1 (calpain small subunit 1)
- LAMA2 (laminin subunit alpha 2)
- HLA-B (major histocompatibility complex, class I, B)
- GATA3 (GATA binding protein 3)
- DDR1 (discoidin domain receptor tyrosine kinase 1)
- DAXX (death domain associated protein)
- TIMM9 (translocase of inner mitochondrial membrane 9)
- CDH2 (cadherin 2)
- APBB2 (amyloid beta precursor protein binding family B member 2)
- BZW1 (basic leucine zipper and W2 domains 1)
- CALM1 (calmodulin 1)
- FAT1 (FAT atypical cadherin 1)
- ASAP2 (ArfGAP with SH3 domain, ankyrin repeat and PH domain 2)
- SOX4 (SRY-box transcription factor 4)
- CDC25A (cell division cycle 25A)
- ATP5MG (ATP synthase membrane subunit g)
- IFNA2 (interferon alpha 2)
- HAUS7 (HAUS augmin like complex subunit 7)
- ATF5 (activating transcription factor 5)
- ALDH6A1 (aldehyde dehydrogenase 6 family member A1)
- CEBPZ (CCAAT enhancer binding protein zeta)
- CPE (carboxypeptidase E)
- BCL2 (BCL2 apoptosis regulator)
- CHRNA3 (cholinergic receptor nicotinic alpha 3 subunit)
- GNAT1 (G protein subunit alpha transducin 1)
- CEP85 (centrosomal protein 85)
- ARHGAP25 (Rho GTPase activating protein 25)
- TSR3 (TSR3 ribosome maturation factor)
- HINT1 (histidine triad nucleotide binding protein 1)
- CTNNA1 (catenin alpha 1)
- CAT (catalase)
- CFLAR (CASP8 and FADD like apoptosis regulator)
- CYP3A43 (cytochrome P450 family 3 subfamily A member 43)
- MICALL1 (MICAL like 1)
- CHIC2 (cysteine rich hydrophobic domain 2)
